Organism: Homo sapiens
Source: Enrichr library LINCS L1000 Chem Pert Consensus Sigs
Set type: genes differentially expressed after treatment with a drug or compound
Resource: https://maayanlab.cloud/sigcom-lincs/#/Download

Up-regulated or higher (247):
ACLY, ACP6, ACYP2, ADAM10, ADAM12, ADGRA3, ADPRM, AKT3, ALDH1A3, ALDH3B1, ANPEP, ANXA1, AP1S2, ARG1, ARID5B, ASAP2, ATP11B, ATP5F1C, ATP5MC2, ATXN1, BBOX1, BCL2A1, BHLHE41, CASP4, CCDC85B,
CCL22, CCNA1, CCNB1IP1, CCNG1, CD200, CD74, CDC42, CDH2, CETN2, CFLAR, CHD7, CHEK1, CHEK2, CHI3L1, CIAO3, CLDN10, CLU, COL1A2, COQ8A, COX7A2L, CPD, CRIPT, CSTA, CXADR, CXCL8,
CYB561, CYFIP1, DAB2, DAD1, DAXX, DAZAP2, DEFB1, DEPTOR, DET1, DHRS3, DIP2C, DLK1, DLST, DOK5, DPH5, DPYSL2, DRC9, DUSP2, EDEM3, EFEMP1, EFNA3, EIF5, EML4, EMX2, ENO2,
ENPP2, EREG, ERGIC3, EXTL2, EYA1, F8, FABP6, FABP7, FAM171A1, FCER1A, FEZ2, FKBP10, FOXG1, FSD1, GALC, GALNT12, GAPDH, GATM, GDI2, GLT8D1, GLUL, GNAS, GPHN, GRAMD2B, HEBP1,
HERC6, HIVEP2, HLA-B, HLA-DRA, HNMT, HP, HSPA8, ICA1, ID4, IDE, IDH2, IL6ST, IL7, IMPA2, ITGB1BP1, KCNJ2, KDELR3, KLF9, LAMA4, LAMP3, LAPTM4B, LASP1, LCN2, LMO4, LOX,
LPL, LTBP1, LTF, MAGEA12, MAGEA3, MAGEA6, MAP2K6, MAP3K5, MAPK1, MAT2B, MDH1, MGAM, MLF1, MMP7, MPO, MRPL40, MS4A3, MSRA, MTMR4, MUC16, MYB, MYCL, MYCN, MYL6B, NCOA1,
NDRG2, NFATC3, NMI, NR2F1, NREP, NUSAP1, NXT2, ODAM, OXA1L, PCOLCE2, PCYOX1L, PDP1, PDZK1IP1, PEX2, PFDN5, PHB2, PHYH, PI3, PKIA, PKM, PLBD1, PLCB1, PMP22, PNMA2, PODXL,
PPM1H, PPP1R11, PRAME, PREPL, PRKAG1, PRKCA, PRKCQ, PRKD3, PRL, PRMT1, PRPS1, PRRX1, RAB13, RAD23B, RARRES1, RASGRP1, RBBP4, RCAN1, RDX, RGCC, RPA3, RPL29, RPS25, RPS6KA2, RRS1,
S100A10, S100A7, S100A8, S100A9, SCAMP1, SCYL3, SDC2, SERPINE2, SH3YL1, SINHCAF, SLC1A3, SLC22A4, SLC27A2, SLC37A4, SLC5A6, SMAGP, SNX11, SPA17, SPAG4, SPARC, SPINK5, SRGN, SSBP2, STC1, TACSTD2,
TAF9B, TARBP1, TCTN1, TDP1, TFPI2, TGM2, THYN1, TLR4, TMSB15A, TNFRSF11B, TPBG, TRIB2, TSPAN6, TUBB2A, TYRP1, UBE2E3, WSB2, YBX3, ZIC1, ZMYND11, ZNF384, ZNF586

Down-regulated or lower (244):
SNAP25, NPTN, LPP, CEBPB, KRT8, HEPH, NVL, RABAC1, TNS1, TYMP, PALLD, LAMB1, GAS6, IL6R, ZBTB20, PTK2B, GPX3, DNAJB1, LST1, PXDN, AOPEP, TXLNA, NLGN4X, CADPS2, OPN3,
ISLR, DUSP7, NID2, SLC38A1, CANT1, OAT, CEACAM6, ST3GAL5, ZNF721, CLDN1, MICAL2, LYN, ACKR3, AVPI1, SLC3A2, LGALS3BP, WBP4, ANO1, FBXW12, SOWAHC, CALCB, ANKRD10, CST1, NPY1R, DNAJB14,
IRAK1, GDF15, PPIF, VAMP1, ADGRG2, SLC43A3, MXRA5, APOD, TSPYL5, FOXO1, FBLN2, MYL4, MFAP5, GALNT6, PIEZO2, KCNE4, MED13, TIPARP, DAPK1, CXCL9, SV2C, ZNF160, ABCC5, TGFBI, FUBP3,
LGR4, DHDDS, HPGD, OSBPL10, GPNMB, EIF5A, NXN, SLC20A1, ADO, KRT14, ASNS, LAP3, PELI1, NEFM, FGL2, PCDH17, RUNX3, KIF1A, NAV2, COL14A1, PRKCZ, RRAGC, ABCB1, LRP8, CRHBP,
BCHE, PLXNC1, LMO3, CLEC3B, ATP8B1, RAPGEF2, CTH, CALCA, FRZB, ZMIZ1, RUNX1T1, FAM120A, KRT7, PRPF4, ABCA8, FUT1, GNAI1, LSP1, SFRP4, CTSD, TAGLN, TSPAN7, FAM169A, RET, INHBA,
CNPY2, CSRP1, TCEAL2, VPS4B, FIS1, KCNK3, PRR5, BEX4, SV2B, ITPR3, IKZF1, MEST, S100P, ENTPD3, SYBU, STUB1, IFI6, OLFML2A, TIAM1, CRYAB, REEP1, TSPAN13, CILP, DNAJA3, PID1,
CXCL14, FXYD6, RND3, STK10, CDC45, MAST4, MGLL, DKK3, MCAM, ASS1, GPX2, EXT1, AMIGO2, AZGP1, CEACAM5, COL10A1, AKR1B10, JCHAIN, RAB11FIP2, PIK3CA, ESR1, ENAH, AREG, GBP1, SLC2A1,
TENT4A, TPD52, EFNA1, GLS, VSNL1, CCNB1, SDC1, RBM26, NOTCH1, COMP, SLC7A5, SIK1, HLA-DQA1, LRRC15, NPTX2, MZB1, CDC25B, BST2, TAX1BP3, ATP1B3, TUFT1, KAZN, PDZD2, L1CAM, RBM34,
TRIO, PVALB, PCP4, MBP, SRSF11, SEC24B, NEFH, PRELP, IFI27, HSPA1A, USP7, SERINC5, HAUS2, HMOX1, VEGFA, PLEKHM1, BRD4, RALYL, ANXA3, EIF1AX, MAP4K5, MCUB, RCAN2, HSPA6, USP22,
POLR2I, PTP4A3, CRK, IRF8, ZNF589, ASPN, E2F2, SNAI2, KCNAB1, RAP1GAP2, SEC62, CASP10, CD163, PON3, SMTN, NUDT9, STK26, PTGDR, SPRED2

Gene set: Pyrazinamide
